Set: STK841699
Species: Homo sapiens
Database: Harmonizome dataset DeepCoverMOA Drug Mechanisms of Action
Link: https://pubchem.ncbi.nlm.nih.gov/compound/744095
Set type: drug perturbation
Association: gene-small molecule associations by differential expression of gene following small molecule perturbation
Measurement: protein expression by mass spectrometry

High expression (100):
- KLHL23 (kelch like family member 23)
- ECM1 (extracellular matrix protein 1)
- BAIAP2 (BAR/IMD domain containing adaptor protein 2)
- SBSN (suprabasin)
- POLQ (DNA polymerase theta)
- SOX12 (SRY-box transcription factor 12)
- TMEM64 (transmembrane protein 64)
- KPNA5 (karyopherin subunit alpha 5)
- AZGP1 (alpha-2-glycoprotein 1, zinc-binding)
- POF1B (POF1B actin binding protein)
- SLC39A8 (solute carrier family 39 member 8)
- S100A14 (S100 calcium binding protein A14)
- TSPAN4 (tetraspanin 4)
- ABCF1 (ATP binding cassette subfamily F member 1)
- PEX7 (peroxisomal biogenesis factor 7)
- AHR (aryl hydrocarbon receptor)
- PRMT2IP (PRMT2 interacting protein)
- CST6 (cystatin E/M)
- POLR1H (RNA polymerase I subunit H)
- SERF2 (small EDRK-rich factor 2)
- FSIP2 (fibrous sheath interacting protein 2)
- DKK1 (dickkopf Wnt signaling pathway inhibitor 1)
- TTC14 (tetratricopeptide repeat domain 14)
- N4BP2L2 (NEDD4 binding protein 2 like 2)
- MT2A (metallothionein 2A)
- FZD3 (frizzled class receptor 3)
- SLF1 (SMC5/6 complex localization factor 1)
- NR4A1 (nuclear receptor subfamily 4 group A member 1)
- UPP1 (uridine phosphorylase 1)
- SMPD1 (sphingomyelin phosphodiesterase 1)
- GPATCH2L (G-patch domain containing 2 like)
- MRPL28 (mitochondrial ribosomal protein L28)
- MVB12B (multivesicular body subunit 12B)
- CCNQ (cyclin Q)
- CRY2 (cryptochrome circadian regulator 2)
- HSPA8 (heat shock protein family A (Hsp70) member 8)
- CHAC1 (ChaC glutathione specific gamma-glutamylcyclotransferase 1)
- CPEB3 (cytoplasmic polyadenylation element binding protein 3)
- CES2 (carboxylesterase 2)
- PLEKHG5 (pleckstrin homology and RhoGEF domain containing G5)
- PTPRB (protein tyrosine phosphatase receptor type B)
- TPGS2 (tubulin polyglutamylase complex subunit 2)
- SESN2 (sestrin 2)
- DNPH1 (2'-deoxynucleoside 5'-phosphate N-hydrolase 1)
- FAM133A (family with sequence similarity 133 member A)
- HAL (histidine ammonia-lyase)
- ATP13A2 (ATPase cation transporting 13A2)
- ZNF564 (zinc finger protein 564)
- SELENOK (selenoprotein K)
- CPA4 (carboxypeptidase A4)
- B4GALT7 (beta-1,4-galactosyltransferase 7)
- CCNF (cyclin F)
- ZNF594 (zinc finger protein 594)
- ENO1 (enolase 1)
- DOCK10 (dedicator of cytokinesis 10)
- SATB2 (SATB homeobox 2)
- ZBTB17 (zinc finger and BTB domain containing 17)
- APOBEC3G (apolipoprotein B mRNA editing enzyme catalytic subunit 3G)
- IER3IP1 (immediate early response 3 interacting protein 1)
- TRAIP (TRAF interacting protein)
- SRRD (SRR1 domain containing)
- ZNF276 (zinc finger protein 276)
- SOCS2 (suppressor of cytokine signaling 2)
- ARID3A (AT-rich interaction domain 3A)
- FKTN (fukutin)
- HSP90AB4P (heat shock protein 90 alpha family class B member 4, pseudogene)
- PRDM16 (PR/SET domain 16)
- OPA3 (outer mitochondrial membrane lipid metabolism regulator OPA3)
- KLHL21 (kelch like family member 21)
- SEMA4G (semaphorin 4G)
- ZFP36L1 (ZFP36 like 1 zinc finger CCCH-type)
- FN1 (fibronectin 1)
- SNRPF (small nuclear ribonucleoprotein polypeptide F)
- NR1D1 (nuclear receptor subfamily 1 group D member 1)
- ZNF431 (zinc finger protein 431)
- DMWD (DM1 locus, WD repeat containing)
- GPN3 (GPN-loop GTPase 3)
- PLAU (plasminogen activator, urokinase)
- GDE1 (glycerophosphodiester phosphodiesterase 1)
- REV1 (REV1 DNA directed polymerase)
- SLC35E1 (solute carrier family 35 member E1)
- PEMT (phosphatidylethanolamine N-methyltransferase)
- DGKD (diacylglycerol kinase delta)
- R3HDM4 (R3H domain containing 4)
- BORCS6 (BLOC-1 related complex subunit 6)
- SULT1C2 (sulfotransferase family 1C member 2)
- FBF1 (Fas binding factor 1)
- COL7A1 (collagen type VII alpha 1 chain)
- OTC (ornithine transcarbamylase)
- PPIE (peptidylprolyl isomerase E)
- ZNF417 (zinc finger protein 417)
- FAM171A2 (family with sequence similarity 171 member A2)
- CHPF (chondroitin polymerizing factor)
- NRP1 (neuropilin 1)
- RCE1 (Ras converting CAAX endopeptidase 1)
- AMOTL2 (angiomotin like 2)
- CMC2 (C-X9-C motif containing 2)
- CBX7 (chromobox 7)
- BCORL1 (BCL6 corepressor like 1)
- BCL2L12 (BCL2 like 12)

Low expression (100):
ZSCAN32 FAT4 HSH2D VAV1 SAT2 COL17A1 CCDC112 CEP72 ADAM17 CALD1 SLC7A2 SLC10A4 HMGCR FYRD1 NCAM1 CEP55 CYP2U1 CIT BBS4 RPL35 ADGRF1 DHRS3 B2M BSN SLC7A6OS
IPO7 KDELR2 NBPF20 ZNF799 SMAD3 HAS3 KIN OSMR METAP2 MGA ERICH5 BAZ2A CPOX PLIN2 WAC COX18 FAN1 HPS3 HIF1A PIP4P2 ARVCF PRRG1 ELF3 CLPTM1L DSCAM
RITA1 JPT1 FGF2 NENF DLG1 RARG MNT DNAH6 DRC4 SLC3A2 KLK6 ZNF512B NCOA1 ASAP3 TEX15 PTPRD LRP6 BIRC6 WARS2 AGFG2 MARVELD3 TAB3 ADCY7 ANKRD36C FRRS1
CCDC167 PSMB10 ALDH1A1 B4GALNT1 ALDH1A2 ARL2BP EEIG1 CD320 TTLL4 ALDH1A3 FAM89A RUFY3 UBE2L6 CXXC5 CEP250 GPN2 CRAT ADGRA3 SAXO6 ACTR5 ADM FKBP1A MYO10 GUCD1 MAP3K1
